ALKAL2
Homo sapiens, CM4AI KOLF21J CRISPRi Gene Perturbation Atlas, Harmonizome

Up-regulated genes (242):
FAIM2, ALX4, DDR1, RAPSN, TFEC, CYP7A1, PSD2, C4BPB, MC5R, GMFG, KLHL8, CIMAP1D, DOC2A, MYLK2, SLC4A1, HRG, LDLRAP1, SPATA22, BOLL, CTXN2, PENK, PDZRN4, DAGLA, EMC1, CSAG1,
GPD1L, TTC36, PTPRC, DR1, C11orf52, PPP2R1B, MC1R, IGFALS, MARCOL, ARHGAP20, SLCO2B1, C9, CD177, HPSE2, MYL6B, FGF7, FXYD3, TYR, PLA2G4B, C7, TEX46, CLTB, RNF39, DNASE1L2, RNF139,
RNF183, CLEC18B, CCL18, HOGA1, HPGDS, NPPC, TNFSF13B, PNLDC1, ANKRD54, SPATA45, ANGEL2, PIK3C2G, TERB1, KLK14, LCP1, KCNS1, LMO4, THBD, SHISA8, C1QL2, EGR2, IGIP, C1QTNF12, TMEM225B, PATE1,
ACP2, GRAPL, GNRH2, KCNA5, RHAG, WFDC8, GATA3, KLHL1, PSMB5, BTRC, SPDYE6, HMX1, PIWIL1, OR6X1, CSMD3, CLCN3, LYPD5, ITK, SNX4, ADCY8, SLC46A1, DNAH12, GP1BA, NCKAP5, TLR8,
TOMM20L, WDR1, EFCAB7, CMAS, JPH4, LRSAM1, MUC5B, FAM184A, XKR3, SLC35A5, TDRD9, CCDC17, SPINK9, SLC37A2, CPLX4, ANO9, HES4, SIRPB2, ALOX15B, GIPR, CNTNAP4, LIPK, FAM107A, ADGRF5, RAB5C,
APOBEC3H, DAO, WDR77, PROC, TRADD, TRIM41, MYL10, KLHL33, CD96, FATE1, LURAP1L, LHFPL7, UBE2U, FOXC2, ASAH2, TBX3, SCAMP4, AGAP6, GIPC3, NSFL1C, NPIPA8, FAM9B, TCF15, DAZAP2, STAB2,
NME8, GLRB, SERPIND1, AGBL4, IZUMO1, ARL5C, EIF2S3B, COPB2, PRR22, HES3, LPA, RTL9, NOX1, IP6K3, USO1, PDF, COX6A2, IL5RA, B3GNT9, LRRC3C, ATP13A4, RERGL, DEFB134, PSORS1C1, MTERF4,
BCAR3, LCNL1, UPP2, SIM1, H3-5, EXTL1, SH2D4B, GOLGA8R, CD3D, GNA15, ID4, CPLANE2, SPOCK2, PF4V1, MDGA1, ERMN, SMIM47, SLC25A34, GPR149, SFTPB, C20orf203, CACNA1C, HPD, LPO, NNMT,
TBC1D10C, TMEM11, ENTPD8, VTN, RNF20, PCDHB11, C19orf84, HES2, PARP3, AXDND1, MUCL1, CPA4, DHX40, FETUB, ACSS1, OR3A1, CA6, NPIPB8, CIMAP2, GGACT, IL1RN, EFCAB3, GFRAL, MYMK, GALNT10,
LY6S, GLYATL1B, RPL28, PCSK4, NACA, ATOH8, PNMA8C, CARD18, CDH17, GPSM1, BRDT, MRPS23, PSMD1, CDC16, ELOVL3, KYNU, OR52A5
